Gene set: CPC001 HA1E 24H-syk inhibitor-10.0
Species: Homo sapiens
Database: Enrichr library LINCS L1000 Chem Pert
Set type: genes differentially expressed after treatment with a drug or compound
Resource: https://clue.io/

Up-regulated or higher (62):
- ABHD2 (abhydrolase domain containing 2, acylglycerol lipase)
- ADRA2A (adrenoceptor alpha 2A)
- AGO2 (argonaute RISC catalytic component 2)
- ANP32A (acidic nuclear phosphoprotein 32 family member A)
- ARID1A (AT-rich interaction domain 1A)
- ASRGL1 (asparaginase and isoaspartyl peptidase 1)
- ATF4 (activating transcription factor 4)
- ATP2B2 (ATPase plasma membrane Ca2+ transporting 2)
- BNIP3 (BCL2 interacting protein 3)
- BTF3P11 (basic transcription factor 3 pseudogene 11)
- C2CD5 (C2 calcium dependent domain containing 5)
- CA4 (carbonic anhydrase 4)
- CALM1 (calmodulin 1)
- CCL18 (C-C motif chemokine ligand 18)
- CCL5 (C-C motif chemokine ligand 5)
- CDH3 (cadherin 3)
- CDHR1 (cadherin related family member 1)
- COL8A2 (collagen type VIII alpha 2 chain)
- CPNE3 (copine 3)
- CTF1 (cardiotrophin 1)
- CXCL2 (C-X-C motif chemokine ligand 2)
- CYP2W1 (cytochrome P450 family 2 subfamily W member 1)
- DCAF10 (DDB1 and CUL4 associated factor 10)
- DHRS7 (dehydrogenase/reductase 7)
- DNAH9 (dynein axonemal heavy chain 9)
- DPP6 (dipeptidyl peptidase like 6)
- EAPP (E2F associated phosphoprotein)
- FBXO9 (F-box protein 9)
- FOXO1 (forkhead box O1)
- FRY (FRY microtubule binding protein)
- GMDS (GDP-mannose 4,6-dehydratase)
- GNAT1 (G protein subunit alpha transducin 1)
- GRID2 (glutamate ionotropic receptor delta type subunit 2)
- HAB1
- HDAC6 (histone deacetylase 6)
- HSD17B11 (hydroxysteroid 17-beta dehydrogenase 11)
- IGFBP1 (insulin like growth factor binding protein 1)
- IGFBP2 (insulin like growth factor binding protein 2)
- ITGA2B (integrin subunit alpha 2b)
- JPT2 (Jupiter microtubule associated homolog 2)
- JUN (Jun proto-oncogene, AP-1 transcription factor subunit)
- KIF5C (kinesin family member 5C)
- KLF3-AS1 (KLF3 antisense RNA 1)
- MNAT1 (MNAT1 component of CDK activating kinase)
- NR0B1 (nuclear receptor subfamily 0 group B member 1)
- NRG1 (neuregulin 1)
- NTRK2 (neurotrophic receptor tyrosine kinase 2)
- OPRM1 (opioid receptor mu 1)
- RASGRP2 (RAS guanyl releasing protein 2)
- RBM15B (RNA binding motif protein 15B)
- SH3BP5 (SH3 domain binding protein 5)
- SLC26A1 (solute carrier family 26 member 1)
- SMC1A (structural maintenance of chromosomes 1A)
- SNCA (synuclein alpha)
- SYNGR3 (synaptogyrin 3)
- TNPO2 (transportin 2)
- TRIM13 (tripartite motif containing 13)
- UBE2C (ubiquitin conjugating enzyme E2 C)
- UBQLN2 (ubiquilin 2)
- XBP1 (X-box binding protein 1)
- ZNF821 (zinc finger protein 821)
- ZNF83 (zinc finger protein 83)

Down-regulated or lower (95):
- AASS (aminoadipate-semialdehyde synthase)
- ACAA2 (acetyl-CoA acyltransferase 2)
- ACOX1 (acyl-CoA oxidase 1)
- ADCY2 (adenylate cyclase 2)
- AGRN (agrin)
- AICDA (activation induced cytidine deaminase)
- AKT1 (AKT serine/threonine kinase 1)
- AKTIP (AKT interacting protein)
- ANK2 (ankyrin 2)
- AOAH (acyloxyacyl hydrolase)
- APBB2 (amyloid beta precursor protein binding family B member 2)
- APIP (APAF1 interacting protein)
- ARHGAP19 (Rho GTPase activating protein 19)
- ARHGAP22 (Rho GTPase activating protein 22)
- ARHGAP26 (Rho GTPase activating protein 26)
- ARIH1 (ariadne RBR E3 ubiquitin protein ligase 1)
- ASMT (acetylserotonin O-methyltransferase)
- ATP2C1 (ATPase secretory pathway Ca2+ transporting 1)
- B4GALNT1 (beta-1,4-N-acetyl-galactosaminyltransferase 1)
- BICD1 (BICD cargo adaptor 1)
- BIN1 (bridging integrator 1)
- BIRC2 (baculoviral IAP repeat containing 2)
- BTBD7 (BTB domain containing 7)
- CALM1 (calmodulin 1)
- CCKAR (cholecystokinin A receptor)
- CD93 (CD93 molecule)
- CDC5L (cell division cycle 5 like)
- CDKN2D (cyclin dependent kinase inhibitor 2D)
- CEP85 (centrosomal protein 85)
- COLGALT2 (collagen beta(1-O)galactosyltransferase 2)
- COPZ1 (coat protein complex I subunit zeta 1)
- CPNE6 (copine 6)
- CREB1 (cAMP responsive element binding protein 1)
- CRKL (CRK like proto-oncogene, adaptor protein)
- CYP1A1 (cytochrome P450 family 1 subfamily A member 1)
- DBI (diazepam binding inhibitor, acyl-CoA binding protein)
- DCAF11 (DDB1 and CUL4 associated factor 11)
- DCK (deoxycytidine kinase)
- DENR (density regulated re-initiation and release factor)
- DNAH3 (dynein axonemal heavy chain 3)
- DPF2 (double PHD fingers 2)
- DPT (dermatopontin)
- DPYD (dihydropyrimidine dehydrogenase)
- E2F4 (E2F transcription factor 4)
- EEF1D (eukaryotic translation elongation factor 1 delta)
- FAM135A (family with sequence similarity 135 member A)
- FASTKD1 (FASTK mitochondrial RNA regulator 1)
- FOXM1 (forkhead box M1)
- FUBP1 (far upstream element binding protein 1)
- GADD45B (growth arrest and DNA damage inducible beta)
- GGCX (gamma-glutamyl carboxylase)
- GHR (growth hormone receptor)
- GM2A (ganglioside GM2 activator)
- GPRASP3 (G protein-coupled receptor associated sorting protein family member 3)
- GRN (granulin precursor)
- GTF2H3 (general transcription factor IIH subunit 3)
- GUF1 (GTP binding elongation factor GUF1)
- GYG2 (glycogenin 2)
- HESX1 (HESX homeobox 1)
- HMBS (hydroxymethylbilane synthase)
- HNRNPH2 (heterogeneous nuclear ribonucleoprotein H2)
- HNRNPL (heterogeneous nuclear ribonucleoprotein L)
- HRH3 (histamine receptor H3)
- HSPG2 (heparan sulfate proteoglycan 2)
- HUNK (hormonally up-regulated Neu-associated kinase)
- HUS1 (HUS1 checkpoint clamp component)
- ID4 (inhibitor of DNA binding 4)
- KAT7 (lysine acetyltransferase 7)
- KDSR (3-ketodihydrosphingosine reductase)
- KHDRBS3 (KH RNA binding domain containing, signal transduction associated 3)
- LYRM1 (LYR motif containing 1)
- MAPKAPK2 (MAPK activated protein kinase 2)
- NET1 (neuroepithelial cell transforming 1)
- NKAPD1 (NKAP domain containing 1)
- NOC2L (NOC2 like nucleolar associated transcriptional repressor)
- NOTCH1 (notch receptor 1)
- NR3C1 (nuclear receptor subfamily 3 group C member 1)
- NTRK2 (neurotrophic receptor tyrosine kinase 2)
- NUS1P3 (NUS1 pseudogene 3)
- POLD4 (DNA polymerase delta 4, accessory subunit)
- PPP1R17 (protein phosphatase 1 regulatory subunit 17)
- PRY (PTPN13 like Y-linked)
- PSMC6 (proteasome 26S subunit, ATPase 6)
- RASA1 (RAS p21 protein activator 1)
- RECK (reversion inducing cysteine rich protein with kazal motifs)
- SPAG7 (sperm associated antigen 7)
- STAMBP (STAM binding protein)
- STIMATE (STIM activating enhancer)
- SYNRG (synergin gamma)
- TLCD3A (TLC domain containing 3A)
- TLR5 (toll like receptor 5)
- TP53BP1 (tumor protein p53 binding protein 1)
- ZNHIT2 (zinc finger HIT-type containing 2)
- ZWINT (ZW10 interacting kinetochore protein)
- ZXDB (zinc finger X-linked duplicated B)
